Alprazolam-115 mg/kg in Corn Oil-Rat-Liver-3d
Rattus norvegicus, Enrichr library DrugMatrix

Set type: genes differentially expressed in rat or human cells and tissues after a compound
Resource: https://ntp.niehs.nih.gov/drugmatrix/

Up-regulated or higher (295):
Myh9, Zfp189, Clk4, Ran, Nubp1, Hnrnpk, Fads1, Atp5f1c, Psme1, Eif5, Psmb4, Nsun2, Atp5po, Prdx1, Atp5mf, Cops9, Nnt, Cpq, Reep6, Cope, Tmem150a, Psmd2, Abcb11, Tm9sf2, Vdac3,
C17h6orf62-ps1, Aldh3a2, Herpud1, Ugdh, Hadh, Ppcs, Gsr, Gls2, Hmgn1, Hmgcr, Rps10, Etfb, Rrbp1, Rps11, Tsc22d3, Trak2, Sumo3, Akap4, Perp, Psmb7, Cmtr1, Mfn2, Nop53, HSD3B, Baat,
Macrod1, Eif2s1, Fmo5, Eef2, Txn1, C4bpa, Rps6, Ubl3, Acss2, Dpys, Diaph1, Mrpl53, Trap1, Cdc50a, Slc22a18, Rps3a, Sod1, Decr1, Dstn, Minpp1, Fasn, Dusp2, C1qc, Enc1, Mrpl14,
Cept1, Selenop, Rps7-ps20, Plbd2, Tnfrsf12a, Sypl1, Slc37a4, Fads2, Pon2, Chka, Ephx1, Prelid1, Timm13, Atp5f1a, Zfp354a, Ythdf3, Rpl32, Cebpa, Immt, Gcgr, Serpina3n, Eif2s2, UGT1A6, Wbp1l, Apoa1,
Furin, Fth1, Hspa8, Klf9, Pbld1, Slpi, Retreg1, Ang, Cyp3a18, Pck1, Cpt2, Hnrnpm, Phlda3, Alas1, Nptxr, Rack1, Zfand6, Icam1, Vmp1, Dapk1, Ddx27, Cdc42ep4, Os9, Pah, Copa,
Fetub, Rnaset2, Capn15, Guk1, RGD1563521, Adora3, Popdc2, Gbe1, Nudt7, Gstm1, Gsta3, Nupr1, Comt, Raly, Puf60, Ifrd1, Tacr1, Naxd, Pecr, Sar1b, Atp13a1, Glod5, Spp2, Tcp1, Ppp1r3c, Mag,
Slc38a2, Gstt3, Pgrmc1, Creg1, Acadvl, Emc3, Tgoln2, Khk, Itih4, Psme4, Stard10, Sult1e1, Son, Col18a1, Il6r, Mrpl41, Cyb5a, RGD1565157, Bckdhb, Gsta2, Mif, Ppp4r3a, Akr1c14, Med1, Tmem223,
Serpina3m, Map2k5, Nomo1, Rps8, Alb, Mat1a, Mrpl9, Scp2, Cyp7a1, Polg2, Park7, Acaa2, Pawr, Pxmp4, Mrpl15, Pld2, Plcg1, Acly, Nme1, Acsl4, Mrps23, Hspb8, Ntmt1, Cyp3a23-3a1, Amfr,
Hadhb, Xylb, Nr1h4, HIST1H4B, Psmb10, LOC120102456, Slc27a2, Man1a1, Tob2, Psmd3, Kcna2, Pcbp1, Rida, Nudt4, Ndfip1, Mrps35, Clu, Acads, Cth, Eci3, Uqcrh, Sdhd, Pnp, Rbbp7, Gars1,
Clta, Atp6v1c1, Tprg1l, Nrbp2, Cyp2c6, Ndufb7, Agt, Fahd2a, Cyp2a2, Pgam1, Fbp1, Vtn, Rpl12, Erlin1, Atp5mc3, C4bpb, Clpx, Ugt2b15, Cyp51, Ndufs2, Pigr, Ube2b, Rnase4, Inhbe, Akr7a3,
Pmpca, Phpt1, Slc6a13, C3, Csrp1, Ehhadh, Ugp2, Tars1, Tfb2m, Dus1l, Oas1k, Serpina10, Tsku, Crot, Vps51, Hrg, Rdh16, Rpl6, Ppan, Uox, Serpina3c, Tbca, Memo1, Azgp1, Gck,
Aspg, Lurap1l, Cp, RGD1564906, Fdft1, Pgcka1, Zfp638, Stbd1, Wdr13, Sephs2, Ube2l6, Abcf2, Ptpn11, Mfsd2a, Yars1, Vdac2, Tmem205, Psmd4, Ube2g2

Down-regulated or lower (305):
A2m, Aadac, Abca8a, Abi1, Acadl, Acadm, Acat1, Acox2, Acp3, Acsl1, Acy1, Adh1c, Adi1, Adipor2, Adtrp, Ak3, Alas2, Amacr, Apcs, Apoa2, Apoc1, Apoe, Arf5, Arhgef19, As3mt,
Asgr1, Asic3, Tat, Atp5mc2, Avpr1a, Banf1, Bet1, Bkgd, Bola1, Bsg, Btg2, Bzw1, C1qb, C1qbp, C9, Ca3, Carhsp1, Cavin3, Ccl6, Cd14, Cd1d1, Cd302, Cd63, Cd74, Cdc42,
Cdh1, Cdk1, Cdo1, Cela1, Ces1e, CES5, Cfi, Cideb, Cisd1, Cmpk1, Coq9, Cpb2, Creld2, Ctsc, Ctsh, Cxcl1, Cxcl12, Cxxc5, Cycs, Cyp17a1, Cyp1a2, Cyp2c11, Cyp2c22, Cyp2e1, Cyp2f4,
Ddc, Dhrs1, Dhtkd1, Dio1, Dlc1, Dnase1l3, Dram2, Echs1, Eef1b2, Enpp1, Enpp2, Ephx2, Erp29, Esd, Ethe1, F10, F5, Fabp1, Fabp7, Fah, Fcna, Fgb, Fkbp11, Fmc1, Fmo1,
Ftcd, G0s2, G6pc1, Gamt, Gc, Gdi2, Ghdc, Gldc, Glul, Glyatl2, Gnmt, Gnpnat1, Gprc5c, Grhpr, Grpel1, Gucy1b2, Haao, Hal, Hao2, Hmga2, Hp, Hsd17b2, Hsd17b6, Hspe1, Htra1,
Hypk, Iah1, Ibsp, Id3, Ier2, Igfbp3, Il33, Irf1, Itih3, Itm2c, Jade1, Jun, Katnbl1, Kdelr2, Kynu, Lamp2, Lamtor1, Lamtor4, Larp7, Lcat, Ldha, Ldhal1, LOC302085, LOC366772, Lrp1,
Lypla1, Mavs, Mbl1, Mcee, Mcrip2, Mdh2, Micos10, Mpc1, Mpst, Mrpl18, Mrpl30, Msmo1, Mst1, Mtarc1, Mtarc2, Myd88, Ndufb11, Ndufb5, Ndufs7, Ndufv2, Nedd8, Nipsnap1, Nipsnap3a, Nit1, Nit2,
Nlgn2, Nme2, Nr0b2, Nr1h3, Nrep, Nt5e, Orm1, Osgin1, Otc, Pabir1, Pdcd2, Pdia3, Pdia4, Pdia5, Pemt, Pfdn5, Pgap6, Pgk1, Pgrmc2, Plaat3, Plg, Plk2, Plpp3, Pmvk, Pon1,
Ppa1, Ppif, Ppp1cc, Prdx4, Prkd3, Prlr, Proc, Prodh1, Prodh2, Prph, Psma1, Ptgr1, Pttg1ip, Pxmp2, Rab17, Rab38, Rad23b, Rarres2, Rb1, Rbp1, Rdh5, Retsat, Rexo2, RGD1561181, RGD1565889,
Rpl10a, Rpl23, Rpl29, Rpl39, Rps15, Rps17, Rps19, Rps20, Rpsa, Rraga, RT1-Da, Sdc2, Sdcbp, Sdf2l1, Sdhb, Sec11a, Sec22b, Selenow, Serf2, Serp1, Serpina11, Serpina7, Serpind1, Serpini2, Sert1,
Shmt2, Sigmar1, Slc16a1, Slc19a2, Slc22a1, Slc22a7, Slc25a25, Slc25a30, Slc34a2, Slc40a1, Smad5, Smagp, Snrnp25, Snrnp27, Sparc, Spc24, Ssna1, Ssr2, St3gal6, Stac3, Stmn1, Stmp1, Sub1, Sult1a1, SULT1C1,
Swi5, Tagln2, Tfrc, Tle5, Tln2, Tmbim6, Tmed7, Tmem176a, Tmem256, Tmem97, Tmpo, Tnfrsf9, Tomm22, Tpt1, Tram1, Trnt1, Tsc22d1, Tspan12, Tst, Tuba1b, Tubb4b, Tubb5, Ufsp2, Uqcrc2, Urah,
Vegfa, Yipf1, Yipf5, Ypel3, Zfp36l1
